BRD-K51641263
Homo sapiens, Harmonizome dataset LINCS L1000 CMAP Chemical Perturbation Consensus Signatures

Set type: small molecule perturbation
Association: gene-small molecule associations by differential expression of gene following small molecule perturbation
Measurement: gene expression by L1000 assay

Increased expression (212):
IGF2BP2, APOBR, ADGRL1, STEAP1B, DENND1B, FAM234B, TMEM147-AS1, ECE1, CC2D1A, ACTMAP, SLC9A2, F8, ASTN1, TFEB, ACAP1, MMP15, PARP4, F12, GUCA2A, SEZ6L, TFCP2L1, PLA2G3, SULT1B1, PRR15L, RIN3,
ARL4C, SYNPO, SLC9A3, PIGR, CCDC170, ALPL, GLOD4, SFXN1, FGF4, CACNG2, RGS11, GDF3, LY6G5C, AQP8, KRT19, LAMB2, CES3, CLPP, GALR1, A4GNT, CYP11A1, EMILIN2, DLG5, C22orf46P, GGT1,
SBSPON, FBN2, ZMYND8, TUB, HLCS, SORCS3, GBA1LP, PPBPP2, NCOR1, TTC19, DDX17, SNTB2, FKBP8, NPRL3, CBY1, TLN1, GEMIN4, KRT83, TDRD1, RARRES1, WNT2B, RASSF2, GGT5, CAB39L, PXDN,
SYTL2, HSPB6, CYP21A2, C1RL, FZD2, CDX1, INSL5, CBLIF, ZNF573, HSF4, HSD3B2, CNNM1, CYP2U1, DOCK5, GMIP, TMPRSS2, HHLA2, RAD50, STK39, RAB8A, UPK2, CDC42SE1, NR5A2, ITGB1, RPIA,
POSTN, EPB41, HAS2, H2BC5, MCM3AP-AS1, TNR, CDC7, NRXN2, INHBB, ASTN2, SAP30L-AS1, CYP2A13, PTPN9, IGFBP6, TULP2, CAPN5, CYP17A1, RGR, LARP4B, CDC42BPA, SEMA6B, KIF16B, BMP3, RIMS2, KCTD3,
IGFBP3, EPHB1, POU3F2, SCN7A, IGFBP4, TNRC6B, GRIK3, PTPRK, PHACTR2, COLEC12, UCK2, AQR, RARB, NR1H4, CYP2A6, KCNC1, EFNA4, INVS, DPY19L1, CATSPERG, CNTRL, GGTLC1, USP10, TREML2, KIR2DL1,
NLGN1, NSUN6, UBQLN4, SACS, MOCS1, GNA14, EFHD2, COQ4, ATP13A1, CD177, SLC17A4, C6orf15, LEP, DEPDC5, SEMA6A, RABEP1, RDH5, GFOD1, CDON, GUCA2B, DOCK3, TCP10L3, PTPRJ, PON3, MAP4K1,
RIPPLY3, KRT20, GAS2L1, SLC6A3, HMGCS2, LYL1, MTCL1, ABCG2, ALOX12B, JADE2, CCNJL, MAGEC3, TNPO1, NACC2, CRYGB, ZMAT3, MAT2A, CHAF1A, P2RX6, HEATR1, ZNF562, MGST2, CD1B, TAF1B, FGF12,
JHY, LSM14A, LHX3, CDC14B, RHOBTB3, PLXNB2, ADAM5, TRADD, ADAM19, LPP, CST5, B3GALT4

Decreased expression (196):
CBR1, HSP90B2P, ITGB5, STK25, RAE1, NDUFA10, ZFP36L2, STX1A, COPS8, EI24, CDC6, NUP62, RAB2A, RBM48, PPID, HSD17B12, BLCAP, RAD9A, GOLGA7, TFAP2A, MRPL44, RFC1, NDUFA3, ATG4B, TALDO1,
WDR33, BAG4, ATP6V1B2, EIF4E2, POLR2G, HINFP, TMEM11, TUBA4A, ZNF267, THAP9-AS1, ATP5MG, C2CD2L, PELO, TMBIM1, YTHDF3, SEPTIN11, COMMD9, ATP5MF, CLEC2B, MMD, COMP, DBR1, HAUS3, CUZD1, ELOB,
SEPTIN2, OSER1, PASK, ABI1, CCL20, RNF114, TMEM242, HSPA1A, DDIT4, DCUN1D2, ETS2, HHIPL2, SEC22A, FNTA, F11R, MED6, JMJD1C, CRLF1, TPM3, PRKCZ, CLDN10, RTF2, EXOC7, SERPINE2, GMFG,
CD200, PPP1R7, NRBF2, CRTAM, ST6GALNAC5, IFT25, ESRP2, MYOZ2, SCML2, ZNF419, SFRP4, BUD23, PAPSS1, VKORC1, ASPN, NSG2, DR1, MYF6, DDN, AGFG1, LIG1, KCTD7, LANCL1, POLE3, BTBD3,
MVD, ARHGEF5, ANAPC5, CTRB2, MSMO1, ANTXR1, CCNG2, CNKSR1, PPP1CA, CEL, THAP3, EED, PNLIP, ERG28, BCL10, TWF2, HDLBP, TGDS, RIPK2, TSG101, HMGCR, RIT1, COIL, DCX, SLC30A9,
ICAM3, COL11A1, HIKESHI, CTAGE9, ZNF468, NDUFB8, FLT4, PDLIM3, GABARAPL1, C14orf132, LRRC15, KLF8, BST2, SOD2, ZNHIT1, PLA2G15, CCDC6, VCPIP1, LMCD1, MYOZ1, RAMP1, SUCO, DTYMK, GNPDA1, AFG2B,
ACTA1, PSMD13, RCHY1, GIGYF2, BLZF1, ITGBL1, POLR2L, CDC40, UBAP1, CACYBP, PDE4DIP, HSD17B7, ANKRD46, CHRNG, IFNA6, GTF3C3, RPP30, OLR1, MSL3, WNT2, L2HGDH, RP2, TRAPPC4, CELA3A, MTERF1,
RIMBP2, CLPS, AURKC, LSM1, PPP2R2A, LTA4H, CCDC30, CYB5R1, SP110, GPATCH3, MKRN2, CDKN2D, SPAG16, CEP135, GSTM3, KDSR, LIG4, MEF2D, COXFA4, BACH2, RPL28
